Ipatasertib_HS-578T
Homo sapiens, Harmonizome dataset Tahoe Therapeutics Tahoe 100M Perturbation Atlas

Ipatasertib perturbation in HS-578T cell line (Tahoe Therapeutics)

Set type: drug perturbation
Association: gene-drug perturbation associations by differential expression of gene following drug perturbation
Measurement: gene expression by RNA-seq

Increased expression (100):
NKAIN3 NDRG1 CDH13 SPOCK1 EXT1 ASPH VEGFA SPARC PSD3 VIM MBNL1 TGFBI KCNMA1 EGFR RPS8 COL5A1 ZSWIM6 LPP ATXN1 CD44 ZBTB20 RPL5 FNIP1 RPS6 AGAP1
DOCK5 AKAP9 ASAP1 DPYSL2 TTC3 WWTR1 GBE1 RPS12 ENO1 EDIL3 IGFBP7 MAGI2 BACE2 SMYD3 RPS3 MTDH RUNX1 CDK13 BNIP3L ANKRD12 ANXA5 BPTF CUX1 NAV1 NAV2
GAPDH CMIP PTPRG RPL37A GOLGB1 RAB7A LTBP1 ANKRD28 ITGA11 PRKCA PRELID2 ANKH RPL9 GPC6 CSNK1A1 ANKRD11 RACK1 AGO3 VCL PDE4D LRRFIP1 PDLIM5 ANKRD17 FBXL13 ACTG1
RPL31 CCND1 LRCH3 RPS25 MACF1 SVIL JARID2 PTPRM SPDYA ERC2 IARS1 HM13 PICALM RABGEF1 RAB2A FBXL7 CHD9 NHS RPL7 RPS2 VPS13B CTSB BBS9 TPT1 ZNF644

Decreased expression (100):
HSPA5 FN1 CXCL8 SERPINE1 IGFBP3 HSP90B1 IER3 TIMP3 NAMPT TMSB10 CADM1 CANX STC1 INHBA ELL2 PTMA COL1A1 SLC39A14 SOD2 MT1X ATP13A3 TM4SF1 MARCKS TMSB4X FTH1
TFPI H1-0 PAPPA NFKBIZ LMAN1 USP3 TRIO ERO1A MAP1B STAT1 F3 SERPINE2 RAD21 TNIP1 TNFRSF10B PARP14 ICAM1 RIPK2 HSP90AB1 BHLHE40 PJA2 ADAMTS6 QKI KDM3A P4HA1
NPM1 SPAG9 CALM1 ITGA5 IL6 TFG RLF PGK1 DPYD HMGB2 PTGS2 YBX1 HILPDA RHEB NUCKS1 MARCHF6 ZFAND3 PDIA4 HNRNPU UBR5 BZW1 YWHAZ SAMD9 PDIA3 RIGI
ANLN PLOD2 TOP2A SLC20A1 HAS2 HDLBP NPEPPS SQLE PTPRJ CXCL3 TMEM263 POSTN AHNAK IER3IP1 WTAP RBMS3 FAM162A SEPTIN7 SMAD3 HYCC1 GNAI3 CCNL1 FXR1 EIF4A1 ADAM17
